Gene list: CB-46-FO63_0.1uM
Species: Homo sapiens
Database: Harmonizome dataset NIBR DRUG-seq U2OS MoA Box Gene Expression Profiles
Description: Dose=0.1uM, 3,3'-(pyridin-3-ylmethanediyl)bis(1H-indole), MMP-8 (Neutrophil Collagenase) Inhibitors targeting MMP8 (Novartis, 2940504)
Link: https://pubchem.ncbi.nlm.nih.gov/compound/2940504
Set type: drug perturbation
Association: gene-drug perturbation associations by differential expression of gene following drug perturbation
Measurement: gene expression by RNA-seq

Increased expression (106):
- GAPDH (glyceraldehyde-3-phosphate dehydrogenase)
- PPDPF (pancreatic progenitor cell differentiation and proliferation factor)
- LSM7 (LSM7 homolog, U6 small nuclear RNA and mRNA degradation associated)
- RPS18 (ribosomal protein S18)
- TBCB (tubulin folding cofactor B)
- RPL31 (ribosomal protein L31)
- RPL37A (ribosomal protein L37a)
- KRT17 (keratin 17)
- SNRPB (small nuclear ribonucleoprotein polypeptides B and B1)
- RHOG (ras homolog family member G)
- PRRX2 (paired related homeobox 2)
- SELENON (selenoprotein N)
- COX8A (cytochrome c oxidase subunit 8A)
- PLEC (plectin)
- TMEM9 (transmembrane protein 9)
- PIH1D1 (PIH1 domain containing 1)
- TRAF7 (TNF receptor associated factor 7)
- HSD17B10 (hydroxysteroid 17-beta dehydrogenase 10)
- SELENOW (selenoprotein W)
- HMGA1 (high mobility group AT-hook 1)
- ROMO1 (reactive oxygen species modulator 1)
- FAM50A (family with sequence similarity 50 member A)
- EIF5AL1 (eukaryotic translation initiation factor 5A like 1)
- SHISA5 (shisa family member 5)
- RABAC1 (Rab acceptor 1)
- FAAP20 (FA core complex associated protein 20)
- MRC2 (mannose receptor C-type 2)
- NDUFB10 (NADH:ubiquinone oxidoreductase subunit B10)
- P4HB (prolyl 4-hydroxylase subunit beta)
- CCT7 (chaperonin containing TCP1 subunit 7)
- SENP1 (SUMO specific peptidase 1)
- ZMPSTE24 (zinc metallopeptidase STE24)
- SEC61A1 (SEC61 translocon subunit alpha 1)
- CDC20 (cell division cycle 20)
- PHPT1 (phosphohistidine phosphatase 1)
- GIT1 (GIT ArfGAP 1)
- RPL28 (ribosomal protein L28)
- TIMP1 (TIMP metallopeptidase inhibitor 1)
- RPL18A (ribosomal protein L18a)
- BUD31 (BUD31 spliceosome associated protein)
- POLR2E (RNA polymerase II, I and III subunit E)
- ZNF316 (zinc finger protein 316)
- MVP (major vault protein)
- MAPKAPK2 (MAPK activated protein kinase 2)
- RUVBL1 (RuvB like AAA ATPase 1)
- SNX8 (sorting nexin 8)
- ADRM1 (ADRM1 26S proteasome ubiquitin receptor)
- NDUFA9 (NADH:ubiquinone oxidoreductase subunit A9)
- RPS5 (ribosomal protein S5)
- NAT14 (N-acetyltransferase 14 (putative))
- NDUFA3 (NADH:ubiquinone oxidoreductase subunit A3)
- FBXW5 (F-box and WD repeat domain containing 5)
- INF2 (inverted formin 2)
- RHBDD3 (rhomboid domain containing 3)
- DAPK3 (death associated protein kinase 3)
- PAFAH1B3 (platelet activating factor acetylhydrolase 1b catalytic subunit 3)
- TNNT1 (troponin T1, slow skeletal type)
- MICOS13 (mitochondrial contact site and cristae organizing system subunit 13)
- AURKAIP1 (aurora kinase A interacting protein 1)
- SRMS (src-related kinase lacking C-terminal regulatory tyrosine and N-terminal myristylation sites)
- BOP1 (BOP1 ribosomal biogenesis factor)
- MFGE8 (milk fat globule EGF and factor V/VIII domain containing)
- LMNA (lamin A/C)
- HSPB1 (heat shock protein family B (small) member 1)
- TIMM13 (translocase of inner mitochondrial membrane 13)
- CST3 (cystatin C)
- TRAP1 (TNF receptor associated protein 1)
- PRMT7 (protein arginine methyltransferase 7)
- CLPTM1 (CLPTM1 regulator of GABA type A receptor forward trafficking)
- RBM38 (RNA binding motif protein 38)
- RNASEH2A (ribonuclease H2 subunit A)
- TK1 (thymidine kinase 1)
- POLD2 (DNA polymerase delta 2, accessory subunit)
- STK11 (serine/threonine kinase 11)
- CAVIN1 (caveolae associated protein 1)
- PEX14 (peroxisomal biogenesis factor 14)
- CYBC1 (cytochrome b-245 chaperone 1)
- TMEM222 (transmembrane protein 222)
- MMP14 (matrix metallopeptidase 14)
- POLDIP3 (DNA polymerase delta interacting protein 3)
- GALE (UDP-galactose-4-epimerase)
- MFAP2 (microfibril associated protein 2)
- RAD9A (RAD9 checkpoint clamp component A)
- RPL18 (ribosomal protein L18)
- TMEM109 (transmembrane protein 109)
- SSNA1 (SS nuclear autoantigen 1)
- JUN (Jun proto-oncogene, AP-1 transcription factor subunit)
- NF2 (NF2, moesin-ezrin-radixin like (MERLIN) tumor suppressor)
- ARHGEF18 (Rho/Rac guanine nucleotide exchange factor 18)
- SPATA33 (spermatogenesis associated 33)
- PPP4C (protein phosphatase 4 catalytic subunit)
- ZNF609 (zinc finger protein 609)
- SSR4 (signal sequence receptor subunit 4)
- RPLP2 (ribosomal protein lateral stalk subunit P2)
- MAP1S (microtubule associated protein 1S)
- SCAND1 (SCAN domain containing 1)
- CLTB (clathrin light chain B)
- RSL1D1 (ribosomal L1 domain containing 1)
- RPS15 (ribosomal protein S15)
- CD81 (CD81 molecule)
- VPS28 (VPS28 subunit of ESCRT-I)
- IMPDH2 (inosine monophosphate dehydrogenase 2)
- DAZAP1 (DAZ associated protein 1)
- FUOM (fucose mutarotase)
- NDUFV3 (NADH:ubiquinone oxidoreductase subunit V3)
- GSDMD (gasdermin D)

Decreased expression (305):
SRSF3, PPP1CC, NDUFAF8, SEC62, GMNN, MAGED1, EEF1A1, PCLAF, SMG1, TPT1, MRFAP1, RPS12, TYMS, PREB, RPS27A, C8orf88, TPM1, BOD1, RPL11, DUT, VBP1, RBPJ, CNBP, EIF1, ARHGAP11A,
RPL9, PGK1, RPL27A, DHRS13, RPS8, COX14, RPL23, PTPN21, RBM39, HIF1A, EIPR1, STMN1, RPS20, RPS23, RPS4X, EIF3E, USP30, EIF2B1, PCLO, MACF1, TMED10, NTAN1, UBE2E2, METAP1, CHAF1B,
FBXO9, EID1, RPL23A, TAF11, PELO, FARSB, YWHAH, CDKN1B, ERN1, CPNE3, HNRNPDL, PCMT1, AHCY, KTN1, RAN, KAT14, RRM2, FTH1, TFG, ATP6V0E1, HMGN2, CMC4, CDC6, RTCB, RPL4,
RAP1A, FSTL1, RAB14, DONSON, COPRS, ATP5F1B, NREP, UCHL3, MASTL, MAGEA12, RPL12, PFDN1, UBE2H, RAB31, UBE2E3, TPD52, LDHB, TXNDC9, TNS3, ZNF689, ALDH9A1, SRSF9, MAGEA3, ANXA5, DCP2,
EIF4EBP2, DDX56, NBEAL1, TMEM59, CBFB, SMC4, IRF2BP2, CREB3L4, RAB32, COMMD6, JPT2, C14orf119, VDAC3, RTRAF, NDC1, CHCHD2, PDZD11, LRRC37B, FAM47E-STBD1, RPS6, WASHC5, TOR1AIP1, PCNP, JTB, APPL1,
CMTM3, SUMO1, MFN1, VRK2, TUBB6, RAB5A, VMP1, SLC35D2, DDX5, MCM3, PEBP1, MAP2K1, UAP1, TTC3, SCO1, RPL5, CCT6A, YWHAQ, PRKCSH, ATG3, ZBTB44, RPL36A-HNRNPH2, CAV1, TMSB10, C12orf75,
BEST1, PPA1, AP2B1, MAP2K7, TAF1D, MRPS23, MAPK6, RHOBTB3, NECAP2, CENPW, TYW3, EIF5, RPS17, MRFAP1L1, PSMC6, COMMD3, GOLGA1, WDR41, NAA50, CDK6, ZNF662, ZNHIT3, IQGAP3, IL7R, ARHGAP21,
OCIAD1, TXNRD1, UBQLN2, PPIF, RSPH3, C12orf43, CDC42, TARDBP, MSH6, NUCB2, MORF4L2, ERH, FHL2, CDK5, TOPBP1, TMSB4X, ZFP64, GLRX5, POP5, TRIM33, ACADM, HINFP, APOBEC3B, PPP1R11, SMYD2,
NPC1, CAB39, STAT1, MATR3, CSNK1G1, MAK16, SLC66A1, DUSP12, NFKBIA, ABCB7, CALM2, LCOR, COPB1, WBP11, RPS3A, TMX1, PIM3, SRSF2, TMEM230, RSF1, FYRD1, ATP6V1G1, ANGEL2, ZXDB, KIF2A,
CISD1, MALSU1, SUMO2, FNIP1, PPP3CB, BAG2, VIM, MSANTD3, VIRMA, PRPF38A, ZDHHC4, VDAC1, TMEM68, CCNE1, CCNG1, TMEM268, PIGC, MRPL33, VPS13D, MAIP1, HSPE1, ARF4, PHKB, C17orf58, USP6NL,
METTL17, LTV1, TCEAL4, EI24, RIPK2, PSMG3, EIF3H, DNAJA1, RSRC2, PRIM2, HSD17B4, UBE2V2, TRADD, TXNL1, TMPO, RAB8B, EPB41L5, CCT5, AKIRIN2, RNASE7, LTAP1, CMTM4, ZNF621, GPRASP2, OLA1,
ZBTB24, CKS2, CNOT11, TASOR, PGRMC2, ELAVL1, LAPTM4B, MAGEC1, MRPS16, LDHA, LITAF, RPS13, SYPL2, DBI, XPO1, PHC1, RPL15, TOMM5, TASOR2, HNMT, ERO1A, RFK, GEMIN4, SLC25A3, CCNG2,
FAM168B, B2M, TRIM6-TRIM34, RNF138, MEIS1
